Set: Time Course Hesc-Derived Cardiac GSE84815 1
Species: Homo sapiens
Database: Enrichr library RNAseq Automatic GEO Signatures Human
Study: GSE84815
Set type: genes differentially expressed between conditions of a GEO RNA-seq study

Up-regulated or higher (250):
BZW1P2, SHCBP1, PCDHA14, INSIG1, SLAIN1, ABC7-42404400C24.1, ARRDC3, RP11-64B16.2, ZNF439, PGM2, HLA-DRB3, PBK, CNTRL, LRRC37A15P, CCNJ, SNRPFP1, STK26, RSU1P1, CCNG2, PID1, HMGCS1, RSRC2, ABLIM2, GSTT2, RP5-1022E24.6,
CCDC60, CTD-3074O7.11, CHN1, PMPCB, HMGCR, HMGN5, CARMIL1, RP11-449H3.3, CH17-264B6.4, NSG1, KB-1683C8.1, ATP1A1, RP11-603B24.2, SESN1, VEZT, GATD3, PCLO, ALDH4A1, RP11-691N7.6, UCP1, RP11-213G2.3, PALS1, WNT9B, STAU2, CTRC,
RP11-312J18.5, RPL17-C18orf32, GCSHP3, FGD5P1, ASB18, SHROOM3, SDC2, RPS7P14, ZG16, RP11-79P5.10, RP11-529K1.3, CPOX, SNX18P3, AP000350.10, PCDHGA4, IGSF1, NEXMIF, NUP62CL, PDE6A, GOLGA8H, TYMS, AC090094.1, RP11-745O10.4, RP4-583P15.14, IARS2,
HNRNPA1P71, REV1, CTAGE3P, KTN1, STARD4, MMD, ENO1P4, CDK2, POM121L9P, GALNT16, RP11-108O10.8, GPC5, MYBL1, YWHAZP3, ERMP1, FERMT1, CTD-3105H18.14, AC096949.1, CTD-2616J11.11, TCEA1P2, ANLN, ACADM, HERC6, SUMO1P3, LAP3P2,
RP11-1012A1.4, RP5-994D16.12, RIMS1, KRT8P39, RNF8, TAT, ATAD2, AOAH, SQLE, RP11-463D19.2, CLK4, PEDS1-UBE2V1, H2BC18, PDYN, BCKDHB, RP11-849F2.7, BTF3P10, RSPH1, GCA, LRRFIP1P1, TAS2R15P, FMC1-LUC7L2, KCNC1, RP1-130H16.18, PCDHGB3,
KRT8P46, RP11-432B6.3, SCCPDH, KCTD16, PRKAR2B, RP11-514P8.7, RP5-1021I20.4, TRIM58, NEK2P4, MSMO1, CADPS, AC010677.5, KCTD3, PNPLA1, CDC20B, RP11-717K11.2, PADI1, ECI2, MVD, TOB1, BHMT, SLC2A3P1, GOLGA8K, TAC3, TAF7L,
RP11-311P8.2, INTS6, SMARCA1, SERTM1, RAMACL, NOG, OTUD7A, SPC24, SLC6A12, ATP1B1, MARK1, NAV2, B3GAT2, PTX3, HNRNPA1P11, PHKG1, PCDHB7, PREP, EIF4A2P3, CTD-2583A14.9, SH3GL3, TLCD5, RP11-411B6.6, PPT2-EGFL8, CA4,
ACSL4, BTBD8, SPDYE10, SIRPB1, HNRNPUL2-BSCL2, OLA1P1, QDPR, BCRP2, IDI1, PCDHAC2, GDE1, CHCHD2, NEDD8-MDP1, RP11-83J16.3, PCSK1N, LDHAP4, AL928654.7, AC009022.1, SERF1A, CTD-2521M24.4, RP11-293I14.2, AL135787.1, NFKBIZ, FOXJ2, HNRNPKP4,
AL109923.1, NFIL3, SNX19P3, SPDYE6, KLHL2, ATP5F1EP2, GADD45G, RP11-156P1.2, PCDHA12, ULK4P3, PAX9, HNRNPA1P69, RP11-438J1.1, RAET1K, MACIR, EXTL3, RP11-174O3.1, C2orf72, RP11-889L3.4, CD300A, DBIL5P, RNASEH1P2, GPR68, ATP5F1A, NOL4,
GALNT1, DOCK9, CTD-2010I16.1, CCP110, ABTB2, CLK1, GPC3, RRM1, ACBD5, DHX40P1, CFAP90, TSPYL5, CDH3, BEND5, SLC18A1, HLA-DRB5, PCDHB18P, PMS2P7, EZR, S100A2, TFRC, KRT8P36, RAD9B, CTD-2073O6.1, TTLL7

Down-regulated or lower (250):
ABCC9, AC000367.1, AC005682.6, AC007969.5, AC072052.7, AC074141.1, AC107983.4, AC139143.2, AC241377.1, AC254995.1, ADM2, ADM5, ADRA1A, ALS2CL, ANKRD44, AP000275.65, AP000936.1, AP5Z1, APOL6, ARAP3, ARFGAP1, ARL2-SNX15, ASCL2, ASS1P10, ATP2A3,
ATXN2L, AZU1, B3GNT3, B4GALNT1, C16orf89, C3orf80, CAPN12, CBLN1, CCDC110, CCT8P1, CDC42EP4, CDIPTOSP, CEL, CH507-9B2.9, CHAC1, CHRNE, CHST15, CLCN7, CLDN9, CNGA4, COL5A3, CPSF1P1, CRIPAK, CRYBB3, CSAG3,
CSPG4P11, CTAGE15, CTD-2318O12.1, CTD-2550O8.5, CTD-2575K13.6, CTSW, CXCR5, CYP4F62P, DDIT3, DDX11L9, DEFB109D, DGCR8, DMBT1, DOC2B, DOCK6, DTX1, DUS1L, DUXAP9, EBF2, EGR1, EIF4EBP3, ELN, EMX1, EN1, ENTPD2,
ERFE, FAM157A, FAM20C, FAM90A12, FERMT3, FHL3, FLT1, FMNL3, FNDC1, FTH1P20, FTH1P4, FTH1P5, FUT2BP, GAA, GABRE, GDF1, GIPC3, GLYAT, GNGT1, GPX2, GRIN3A, GZMM, H2BC17, HBG2, HLA-V,
HOXA5, HOXD1, ICAM1, ICOSLG, IFI30, IFRD1, IGHVII-30-43, IL6, IL9R, INHBB, INSL3, IQSEC2, ISCA1P1, ISLR2, ITLN2, KCP, KLK1, KRTAP5-11, KRTAP5-2, LAMC3, LEFTY2, LFNG, LINC03040, LLNLF-173C4.1, LLNLF-176F2.1,
MAFA, MAGEA2B, MAPK15, MAX, MELTF, MIOX, MMP10, MPL, MTCO1P22, MTCO1P42, MTCO2P2, MTND1P23, MTND6P3, MUC6, MUM1, NACA2, NFATC1, NKAIN4, NOS2, NPIPA1, NPIPA2, NPIPA7, NPIPB11, NPIPB3, NR1H2,
NTNG2, OTUD5, OTX1, P4HA3, PCBP3, PCDHGC5, PDE2A, PGAM1P2, PGGHG, PI15, PIR, PKD1L1, PLEKHB1, PLEKHG2, POU2F2, PRELP, PRRT2, PSORS1C1, PTCD1, RASA4DP, RASGRP1, RASL12, RBAK-RBAKDN, RENBP, RHCG,
RHOH, RNF24, ROCK1P1, RORC, RP11-173M1.5, RP11-277E18.2, RP11-286N22.8, RP11-33O4.2, RP11-345K20.2, RP11-34P13.15, RP11-45M22.4, RP11-486A14.1, RP11-50D9.1, RP11-543E8.2, RP11-618P17.4, RP11-673C5.1, RP11-694I15.7, RP11-820K3.3, RP11-83M16.3, RP11-864N7.2, RP11-872D17.8, RP11-958N24.2, RP3-423B22.5, RP4-570O12.2, RPL18AP3,
RPS17P2, RPS23P8, RPS4XP7, RPS7P1, S100A6, SERHL2, SERPINH1, SESN2, SLC17A9, SLC19A1, SLC22A16, SLC25A5P5, SLC35H1, SLC6A7, SLC7A11, SMIM43, SNAPC4, SNED1, SP7, SPRED2, SPRY2, SSTR5, SSUH2, SYNDIG1, TIMP4,
TMEM102, TMEM150A, TMEM250, TMEM63A, TMSB4XP1, TNXB, TREX1, TRIB3, TRPA1, UBBP2, URAHP, VIPR1, VWA5B2, VWF, WDR24, WNT10A, XCL1, YTHDF1, ZFPL1, ZNF385C, ZNF408, ZNF571, ZNF628, ZNF662, ZNF829
